BRD-A16665823_BUTOCONAZOLE_PC3_24.0_h_10.0_um
Homo sapiens, Harmonizome dataset LINCS L1000 CMAP Signatures of Differentially Expressed Genes for Small Molecules

Set type: small molecule perturbation
Association: gene-small molecule associations by differential expression of gene following small molecule perturbation
Measurement: gene expression by L1000 assay

Increased expression (13):
- 1060P11.3
- AKR1C1 (aldo-keto reductase family 1 member C1)
- AKR1C2 (aldo-keto reductase family 1 member C2)
- BASP1 (brain abundant membrane attached signal protein 1)
- CRISP3 (cysteine rich secretory protein 3)
- DDIT4 (DNA damage inducible transcript 4)
- PHGDH (phosphoglycerate dehydrogenase)
- PSAT1 (phosphoserine aminotransferase 1)
- S100P (S100 calcium binding protein P)
- SCD (stearoyl-CoA desaturase)
- SFN (stratifin)
- SLC7A1 (solute carrier family 7 member 1)
- SLC7A11 (solute carrier family 7 member 11)

Decreased expression (9):
- PECAM1 (platelet and endothelial cell adhesion molecule 1)
- GIMAP6 (GTPase, IMAP family member 6)
- DIPK1A (divergent protein kinase domain 1A)
- AUTS2 (activator of transcription and developmental regulator AUTS2)
- RGCC (regulator of cell cycle)
- PDE4B (phosphodiesterase 4B)
- COL1A2 (collagen type I alpha 2 chain)
- CD40 (CD40 molecule)
- ZNF331 (zinc finger protein 331)
